Benazepril-1750 mg/kg in CMC-Rat-Kidney-5d
Rattus norvegicus, Enrichr library DrugMatrix

Set type: genes differentially expressed in rat or human cells and tissues after a compound
Resource: https://ntp.niehs.nih.gov/drugmatrix/

Up-regulated or higher (312):
Cxcl12, Rps19, Higd2a, Junb, Pnpt1, Usp3, Pah, Sult1c2a, Adss2, Cox7b, Lrpap1, Vnn1, Ctsd, Zfp36, Gpx2, Col4a5, Vps29, Uqcc2, Ier2, Sertad1, Apoc1, Hprt1, Cxcl16, Tmem14c, Dstn,
Ugp2, Pfdn1, Slc2a5, Tagln2, Gstp1, Rab11a, Dus1l, Ubqln1, Kcna2, Rraga, Cubn, Eif2s1, Ipmk, Selenoh, Glyatl2, UGT1A6, Fos, Cops4, Rps15, Tnfrsf12a, Cnn3, Pip4k2c, Slc6a18, Ppp1ca, Ipo7,
Pnrc1, Sctr, Wbp2, Nptxr, Tpt1, Baat, Gstm1, Gsta3, Hspe1, Perp, Jun, Prdx1, Sert1, Epcam, Etnk1, Nr1h4, Hsd11b2, Btf3, Atp1b1, Cstb, Eef1b2, Tmem223, Tmem256, Agxt2, Tbce, Hspa8,
Tgif1, Ehhadh, Tmem252, Naxd, Alb, Hadh, C1h11orf58, Mag, Havcr1, Tgoln2, Ifrd1, Slpi, Sar1b, Rbm39, Rbbp7, Bcap31, Psma6, Ppa1, Selenof, Tns1, Cltrn, Mif, Map2k5, Fgf9, Slc7a9,
Fbln5, Akr7a3, Ranbp9, Col6a3, HIST1H4B, Xpo1, Sult1e1, Hnrnpm, Dlg1, Actl6a, Hnrnpk, Cxcl10, Rps11, Smad5, Ndfip1, Cebpd, Btg2, RT1-Da, Depp1, Ammecr1l, Gadd45a, Manf, Srxn1, Egr2, Dnaja2,
Hikeshi, Spp1, G0s2, Picalm, Tmem50a, Kifc1, Rpsa, Tbca, Snx2, Mrps5, Adamts1, Acaa2, Crem, Wfdc2, Folr1, Psmb3, Ccn2, Rps6, Selenow, Rhoc, Psmb10, Atp6v1c1, Kmo, Tm9sf2, Dram2,
Spcs3, Ggh, Glb1, Eif2s2, Ltap1, Yrdc, Plpbp, Acta2, Wls, Hp, Acadvl, Gatm, Psma4, Nfe2l2, Ctsl, Ung, Timm10, Rbp1, Itm2c, Slc25a25, Pts, Tmed2, Cdc50a, Dnajc15, Hdip1,
Psmb4, Rab5if, Washc3, Herpud1, Churc1, Hspa5, Per1, Dusp5, Fabp1, Acaa1b, Pfdn5, Atf3, Ren, Lsm14a, Ywhah, Eci3, Plac8, Cbfb, Rps10, Cdh1, Mrps25, Ephx1, Prodh2, Ripk4, Calml4,
Mgst1, Klk1b3, Rida, Gem, Eif4a1, Zfp36l1, Trap1, Gdf15, Wtap, Anxa1, Npm1, Ndufa5, Eif5, Atp5mc1, C18h18orf32, Col18a1, Ube2b, Rgs2, Psma5, Cyp4a8, Lyz2, Nlgn2, Tagln, Adtrp, Fmc1,
Nrep, Ugdh, Egr1, Ran, Adora3, Pabir1, Cct2, Myh9, Gpx3, Defb1, Klf6, Nme1, Mat2b, Serpina3c, Hopx, Txn1, Rpl35a, Cd99l2, Nubp1, Gnpnat1, Acsl4, Il2, LOC120102456, Gnb1, Erlin1,
S100a16, Psma2, Kmt2b, Msrb1, Ncbp1, Pawr, Ythdf3, Vmp1, Ubl3, Cmbl, Psmd3, Baz1b, Rpl39, Rpl10, Zfp36l2, Tmem205, LOC685548, Slc25a30, Rps20, Tyrobp, Srsf5, Glul, Sik1, Gdi2, Hexa,
Grpel1, Psmb7, Pck1, Clk4, Tsc22d1, Eif3g, Atp5mc3, Pbld1, Acadl, Txnip, Dock8, Olfml1, Commd6, Txndc12, C5h1orf210, Hao2, Ccdc126, Mecom, Tcp1, F3, Rin2, Cpeb4, Clu, Rpl23, Ppp2ca,
Cox14, Eif3h, Rpl32, Irak2, Ciao2a, Zfp354a, Rarres2, Scoc, Lcn2, Ndel1, Cd36

Down-regulated or lower (288):
Akr1a1, Ldhd, Bckdhb, Ppp1r1b, Ankrd13c, Psph, Osgin1, Hcfc1r1, Cox19, Bri3, Dao, Mdh2, Ip6k1, Fuom, Cpt1b, Dusp3, Mxd4, Dynll2, Pacc1, H1f0, Gk, Dpp7, Cbs, Itpa, Atp5f1d,
Plpp3, Vdac2, Mrps30, Acy1, Proc, Cisd3, Scnm1, C13h1orf116, Mogs, Aadat, Smpd1, Slc6a8, Arl2bp, Ahcy, Tmed9, Psat1, Acss2, Tpp1, Rufy3, Cbx6, Clybl, L3mbtl2, Wsb2, Igfbp5, Uqcrc2,
Ostf1, Sypl1, Ppp1r1a, Cryz, Rtl8a, Lamtor2, Commd8, Mtarc2, Enpep, Gng13, Cela1, Cd63, Sparc, Krt7, Pxmp2, Dio1, Pnpla2, Fbp1, Fxyd2, Zbed3, Cdipt, Arl8b, Lrp2, Abhd17c, Gyg1,
Bex3, Rap1gap, Ndufb5, Atp6v1c2, Atrnl1, Uqcrh, Osbpl9, LOC103690178, Anapc5, Rhot1, Ap2m1, Hibadh, Spp2, Nars2, Sft2d2, Mrps12, Inmt, Tff3, Trappc1, Armc10, Mpst, RGD1564906, LOC364802, Pgk1, Copz1,
Espn, Mpnd, Gclm, Zfx, RGD1561181, Mpc1, Tubb4b, Sult1a1, Hmgn1, Clcnka, Mfn2, Glyr1, Ppp4r1, Tgm2, Tbc1d14, Gamt, Camk2n1, Gpm6a, Ndufb7, Immt, Micos10, Coa5, Hk1, Dnajc9, Prlr,
Sptbn1, Popdc2, Rack1, Calb1, Dusp7, Zswim8, Ddc, Crtap, Mmp9, Zfyve21, Ldhb, Trak1, Grhpr, Sdhb, Nnt, Slc4a4, Sgta, Gclc, Slc22a1, Rps3a, Cryab, Ppfibp1, Cfl1, Nme2, Slc17a5,
Cycs, Ttc1, Pttg1ip, Sdhd, Gpha2, Abhd14b, Ndufb10, Dynll1, Tmem50b, C1qbp, Ndufs2, Ei24, Sptlc1, Apcs, Sostdc1, Ptprj, Tnc, Rpl6, Pmvk, Ddx27, Rab5a, Sub1, Selenop, Pkig, Eln,
Plau, Ca2, Myadm, Pccb, Secisbp2l, Xylb, Retsat, Clta, Ndufv2, Mdh1, Ak3, Eef2, Minpp1, Arid2, Tacstd2, Rab29, Pecr, Tspan3, Akr1b1, Ptgds, Csde1, Fyttd1, Tsen34, Slc37a4, Rps8,
Echs1, Parp16, Cops2, Fam149b1, Prkg2, Isyna1, Slc3a1, Ibsp, Atp5po, Bckdk, Cdc42, Prph, Vps51, Glod5, Palm2akap2, Eif4g2, Atp6ap2, S100a1, Hnmt, Gabarap, Guk1, Cyp2e1, Psmc5, Gsta2, Apoe,
Cxxc5, Mrps16, Slc48a1, Haao, Ctsh, Thnsl2, Ppcs, Dnpep, Idh3g, Cisd1, C13h1orf115, Wdr13, Nlrp6, LOC302085, Cd74, Pyroxd2, Mgat3, Dhrs11, Fmo1, Ctbp1, Use1, Pgam1, Decr1, LOC690109, Gss,
Xylt1, Plbd2, Esd, Bkgd, Wdfy1, Rpl29, Umod, Thap4, Cnot10, Dohh, Cdo1, Tpd52l2, Bag1, Uap1l1, Cmtr1, Ndufs7, Amfr, Cox5a, Urod, Slc39a8, Lypla2, Sod1, Btbd1, Ybx1, Dcxr,
Slco1a1, Agrn, RT1-DMb, Vdac3, Atp5f1a, Tor1aip1, Odc1, Mrfap1, Taldo1, Slc25a3, Tmem204, Slc22a2, Vrk3
